Organism: Homo sapiens
Source: Harmonizome dataset Tahoe Therapeutics Tahoe 100M Perturbation Atlas
Set type: drug perturbation
Association: gene-drug perturbation associations by differential expression of gene following drug perturbation
Measurement: gene expression by RNA-seq

Increased expression (100):
LMO7 SPTBN1 GMDS MYH9 HYOU1 EZR EMP1 BCL2L1 CD55 PPP1R15A TJP1 TNFRSF21 UBE2H APLP2 ANXA1 PLEC KRT18 MYOF KRT8 DSPP HSPA5 ACTN4 AKAP13 TMSB10 ATXN1
SNX9 PTPRK MYO1E VMP1 PABPC1 CTNNB1 SEPTIN9 H1-0 RAB7A SIK3 SMAD3 KLHL29 GAPDH FNDC3B GCLC TMC5 EPS8 ST14 ZSWIM6 MPRIP MYO5B MBNL2 GULP1 ASPH EFNA5
KLF6 PDIA4 BAIAP2L1 YWHAZ CLTC LAMA4 MACC1 ATP11A SGMS2 CYSTM1 ARIH1 MORF4L2 PMM2 NEDD4L PDXDC1 LOC102724023 SH3RF1 TMSB4X GPRC5A MGAT5 SMURF1 UGCG CTBP2 NCEH1 TXNRD1
ITGA6 SQSTM1 FOXO3 CSNK1A1 COBL CLDN4 LIPH CTNND1 SPATA13 CRIM1 UMAD1 HDLBP GFPT1 P4HB GAREM1 CEMIP SLC20A2 SLC38A2 MAL2 CUX1 GDA FNIP1 MCU EIF4G1 TBC1D8

Decreased expression (100):
NPSR1, RPL35A, HSD17B12, TPT1, PTMA, SCD, FGFR2, PGK1, RPS25, SAMD12, RPLP1, WDR45B, CEACAM5, ATF7IP2, ZMYND8, KDM3A, MAML2, ACSS2, FDFT1, HLA-E, RPS3, EIF2S2, ACACA, FLNB, RPS8,
RPL38, EHBP1, KPNB1, WSB1, EPCAM, ACSL4, YWHAB, RPS29, HLA-B, AGR2, FDPS, DDX17, DLG1, S100A10, RPL13A, RAD51B, ANLN, RPL34, RPL31, CEACAM6, SLC25A36, ZKSCAN1, RPL37A, RNF43, ERO1A,
S100P, VDAC1, ROCK2, GNAS, RPS27A, RPS24, HLA-C, SLC25A5, CD46, TPM4, TMEM135, EGLN3, TMBIM1, IFITM3, HLA-A, RPL23, FAM13A, PKM, UQCRB, INSIG1, RSF1, RPL9, FASN, ACTG1, RPS19,
SSH2, PPARG, SEMA4B, TAF1D, VOPP1, NUFIP2, C1GALT1, RPS16, HMGCS1, WARS1, KRT7, HMGB1, RALGAPA2, PHF14, DDIT4, ACSL1, DYNLT3, BTG1, USP3, IER3, RNF168, S100A11, TMEM123, ARHGAP6, SKAP1

Gene set: Anethole trithione_KATO III
Anethole trithione perturbation in KATO III cell line (Tahoe Therapeutics)
